FUBP1
Homo sapiens, Harmonizome dataset CM4AI KOLF21J CRISPRi Gene Perturbation Atlas

far upstream element (FUSE) binding protein 1. The protein encoded by this gene is a single stranded DNA-binding protein that binds to multiple DNA elements, including the far upstream element (FUSE) located upstream of c-myc. Binding to FUSE occurs on the non-coding strand, and is important to the regulation of c-myc in undifferentiated cells. This protein contains three domains, an amphipathic helix N-terminal domain, a DNA-binding central domain, and a C-terminal transactivation domain that contains three tyrosine-rich motifs. The N-terminal domain is thought to repress the activity of the C-terminal domain. This protein is also thought to bind RNA, and contains 3'-5' helicase activity with in vitro activity on both DNA-DNA and RNA-RNA duplexes. Aberrant expression of this gene has been found in malignant tissues, and this gene is important to neural system and lung development. Binding of this protein to viral RNA is thought to play a role in several viral diseases, including hepatitis C and hand, foot and mouth disease. Alternative splicing results in multiple transcript variants. [provided by RefSeq, Dec 2014] (NCBI Entrez Gene Database, 8880)

Set type: gene perturbation
Association: gene-gene perturbation associations by differential expression of gene A following perturbation of gene B
Measurement: gene expression by RNA-seq

Increased expression (336):
THPO, FAM221B, RNF227, PRAP1, ALDH3B1, SRGAP2, PRSS38, NAA11, ADAM21, TBXA2R, TRIM31, GNGT2, PIK3C2G, PCP4L1, NBPF14, ACKR4, AJM1, EFCC1, PRELP, VWC2L, PGM5, MEIKIN, LCN10, RASGRF2, EFHB,
WAS, PDE1B, CHST5, SLA, CHRNA10, ETV7, F9, OCSTAMP, DSG1, OXT, PTK6, PTPRH, CD68, TMEM89, PCDHB13, CYP2F1, TREML2, TMEM121, OLAH, CSF3R, CCR3, CCDC83, TPRX1, WFDC11, GALP,
PSD2, NRGN, KIF12, CHRDL2, CELA2A, PRR4, CLCF1, ARHGEF38, MAS1, TNFSF9, ARHGAP9, PRDM1, IRX5, GOLGA7B, STXBP4, LOC102724877, DRAXIN, STAP1, CEACAM21, NR1H4, PCDHB6, PLXDC1, SERPINE1, IRAK1, HORMAD2,
NCF4, HLF, HNF4A, KLHL34, ADTRP, SLC25A41, GSTM5, PCDHB4, UPK3B, CARD18, UCN, SCG2, PI16, ADGRE3, SCN2B, TXLNB, CABP4, INHBC, DNASE1L3, MUC6, GLUD1, CETN1, UCP3, TRIM74, GRXCR1,
BIRC3, THRSP, CPNE6, RAPSN, HAS1, BAAT, BHLHE40, GUCY2F, C9orf152, FGF20, PRB1, CCDC85B, SYCP2, KCNJ8, NPSR1, SIGLEC5, SIGLEC9, SYCP1, ASB14, UCN2, TUBB8, SCNN1G, USH1G, TNFSF18, SLC28A3,
TACR2, GPR33, CES4A, DNAI7, CLXN, DENND1A, P2RX2, LOC124906892, C8orf89, GTF2A1L, MLIP, CHRNA6, JAML, ENTPD3, SNX31, TBC1D10C, PRM1, PLET1, GTF3C1, HKDC1, CD52, TREH, CREG2, ZIC2, MCHR2,
GBP7, PRR35, ABCB1, CEL, SRCIN1, ADCY4, HLA-DMB, PPP1R27, WNT4, ZNF835, CIMIP2C, GOLGA8R, CCDC177, CATSPERH, VMP1, NOTCH2NLB, CFAP107, ZC3H12D, PDCD1LG2, GDPD4, SYNGR4, NT5C1B, INSM1, CTSS, IBSP,
HSD11B1, CCNI2, MYADML2, OR3A1, TIMD4, WNT9B, COX8C, PCDHGC4, CD8B, TRPM1, CNTN6, APOL6, MT1M, POTEF, POTEI, PTPN7, GDF9, ACAN, KCNK15, KCNK18, SPDYE2B, TAS1R1, GDPD3, PF4V1, PADI4,
TGM5, SPNS3, ADRA1B, GPR37L1, POU3F4, GRIN1, GABRB1, ANO3, EFCAB9, EHF, OR9A2, C20orf202, FMO2, NOX3, BPI, TMIGD1, TMPRSS7, IFIT1B, IL17REL, CROCC2, ASB9, IER5L, KIF4B, GPR50, TIGIT,
APOB, EBF3, PCDHGB4, SAMD4A, ILDR1, TRMT10A, SPNS2, LPP, BTG2, XRN1, BST1, HSD17B2, CFAP57, NKPD1, ITGA4, WNT5A, GOLGA8H, PUM2, FAN1, CFAP20DC, ZNF75A, NKAPD1, ACIN1, PYM1, MROH1,
ZNF763, CECR2, FAM110B, PHF7, MPC1, GPR137, NARF, MACF1, TAF4, RBM18, TRIO, TAGLN, ADGRG3, SENP7, NCAPG, PGAM2, CDK15, TIMP2, PLEKHJ1, MTMR12, PEX7, LARGE1, PARS2, SERTAD2, MYL9,
SHLD2, YPEL2, GPR75-ASB3, CREB3L2, PKD1L2, SLC16A12, CACNG8, TOMM70, ABCA1, DLX4, MAPK8IP2, AUTS2, KLF1, SSH1, CYBRD1, TRAIP, PRKCSH, SYNJ2, UBE3D, ATP5MJ, VRK2, CLDN12, NR1H2, RNF150, ARAP3,
PYROXD2, MYH3, ROBO2, LRRC49, KLF7, TPD52, RET, TBC1D20, SIPA1L1, SIAH1, DENND4A, PNMA2, ANK3, C1QTNF6, HMBOX1, SLMAP, PTPRD, SMTNL2, CENPF, HDGFL2, UBE2J2, PRIMPOL, NUCB2, CELSR3, SH3GLB2,
ADAM23, ZNF445, ANKMY2, ZNF821, DLG2, TRIM44, H2BC11, ZNF83, DRC4, HSD17B7, MCF2L

Decreased expression (213):
TCEANC, RPS2, RPS3A, PLEKHA2, U2AF1, AURKC, KCNH5, RPL37A, RPS17, RPS25, SLC22A1, MANSC4, PDZD9, FTO, SPINK1, COX7C, MPST, APELA, DNAI2, SCRG1, HPD, ZDHHC11B, ASPG, ANGPTL7, CIRBP,
FSTL3, CEP44, TERF1, TTC5, SMKR1, GP1BA, ATP8B4, LRRC41, TM2D2, CUEDC2, SLC13A5, DYDC1, ARSI, TOMM5, MEDAG, IDO2, GPRASP3, SCN4B, KCNQ4, RAB27B, EEF1A1, EFCAB10, UTP25, RACK1, GGTA1,
RPL18A, ENO1, PATL2, FUBP1, EPCIP, H2BC5, TMEM160, PLCZ1, RPL27, ADGRD1, CFAP47, LRP2BP, CYP4V2, SPDYE17, OR2A14, HSP90AB1, TEKT2, SEC14L6, ZNF446, RPL28, USP45, TMPRSS5, RAB36, RPS4X, ANG,
MTA3, MRPS7, CFAP95, DNMT3A, PDHA1, EIF4A1, LDAH, ENDOG, RPL38, ENSA, ZFTA, APOC1, ARL6IP6, DCXR, TMC1, STK38, SRR, IFIT5, EEF1B2, WAC, ELOB, RPS6KB2, MANEAL, DACT3, ZNF226,
IGSF5, ZBTB7B, CHCHD10, PRMT1, TAP1, NT5C3B, JADE3, PTMA, RPL18, AKR1B1, ORC4, MBTD1, CRYBB1, NOL3, BEST1, CIMAP3, PRSS35, BATF2, GPAT3, OR6A2, SCGB3A2, NTM, THOC6, KLRG1, SMU1,
RPL32, COA4, SLC3A2, RPLP2, S100A13, ZNF18, L3HYPDH, FADD, RPL13A, RPS10, MTMR1, RPL3, RPS18, RPL14, TPI1, RPL13, USP18, UBE2Q2, MFHAS1, HMOX2, RPS27A, LGMN, GTPBP4, RPLP1, CHN2,
RPL10, DDX21, AK5, MRPL20, LTN1, PPIA, ZCRB1, ADH5, U2SURP, INSIG1, NID2, EPHX1, EEF1G, KCNV2, TMEM9B, ALKBH8, GTF2A2, ATP5PB, TPGS1, KCNB2, UBE3C, HLTF, TALDO1, GRM5, RPL41,
HNRNPA1, EED, RPS9, H3C11, RPLP0, SOCS4, CBS, SYS1, DYNLL2, IK, EPHA6, H3-3A, WIF1, RPL15, BCO2, NXNL2, C3orf70, RPS14, MRPL55, CACNG6, VSNL1, AAK1, GUCD1, CNPY4, PTPMT1,
COMMD2, SYNE4, EPRS1, TARS2, RPS29, RBX1, GPN1, SLC25A6, NAMPT, RPS3, ZNF665, CDHR1, ME2
